Organism: Homo sapiens
Source: Harmonizome dataset Tahoe Therapeutics Tahoe 100M Perturbation Atlas
Set type: drug perturbation
Association: gene-drug perturbation associations by differential expression of gene following drug perturbation
Measurement: gene expression by RNA-seq

Increased expression (100):
VMP1, ZMYND8, CEP250, ACSS2, MYH9, STAT1, ANKRD36C, PDLIM5, MDM2, MACF1, GRB10, VEGFA, NRIP1, SRCIN1, KIF16B, NCOA3, INPP4B, PTK2, LARGE1, TRIO, ACSL3, GPRC5A, YWHAZ, PLSCR1, DTNA,
USP53, MSI2, IGFBP5, CCNL1, KIAA1217, MCL1, PRELID2, ANLN, HSP90AB1, LIMCH1, ITGA2, SMG1, CTNND1, ITGB1, RAD51B, SHROOM3, SP100, CCNY, DNAH14, EFNA5, BBX, SHANK2, GBE1, MYO1B, YEATS2,
RTN4, EIF2AK2, PPP6R3, TOM1L1, RBM39, ESYT2, MYO5B, KLF7, PBX1, POLA1, APP, PARP14, YAP1, TMEM165, TMCC1, SAMD4A, DST, ARHGAP26, PNN, LPP, EXOC4, UBR5, HSPA8, AFF1, SRSF1,
UBA6, ITPR1, CSNK1A1, ACTR3, KDM6A, VCL, OSMR, AFDN, GSE1, LRBA, NAALADL2, CTNNA1, VPS13B, FOXO3, TPM3, ATP13A3, EZH2, FAM168A, TRIP12, SMCHD1, ECT2, CEP192, NAMPT, HUWE1, EEF1A1

Decreased expression (100):
- RPL19 (ribosomal protein L19)
- RPL23 (ribosomal protein L23)
- GAPDH (glyceraldehyde-3-phosphate dehydrogenase)
- YWHAB (tyrosine 3-monooxygenase/tryptophan 5-monooxygenase activation protein beta)
- ACTG1 (actin gamma 1)
- FTH1 (ferritin heavy chain 1)
- CALM1 (calmodulin 1)
- PABPC1 (poly(A) binding protein cytoplasmic 1)
- HSPA5 (heat shock protein family A (Hsp70) member 5)
- CDK12 (cyclin dependent kinase 12)
- CCND1 (cyclin D1)
- CATSPERB (catsper channel auxiliary subunit beta)
- ERBB2 (erb-b2 receptor tyrosine kinase 2)
- HSP90AA1 (heat shock protein 90 alpha family class A member 1)
- SCD (stearoyl-CoA desaturase)
- CCNI (cyclin I)
- TMSB10 (thymosin beta 10)
- RPL35A (ribosomal protein L35a)
- LASP1 (LIM and SH3 protein 1)
- LOC112694756 (uncharaterized LOC112694756)
- CYP1B1 (cytochrome P450 family 1 subfamily B member 1)
- RAB7A (RAB7A, member RAS oncogene family)
- PSMD3 (proteasome 26S subunit, non-ATPase 3)
- ATP1B1 (ATPase Na+/K+ transporting subunit beta 1)
- MARCKS (myristoylated alanine rich protein kinase C substrate)
- NUCKS1 (nuclear casein kinase and cyclin dependent kinase substrate 1)
- MT2A (metallothionein 2A)
- SLC38A1 (solute carrier family 38 member 1)
- LOC102724023 (glutamine amidotransferase class 1 domain containing 3B)
- EIF1 (eukaryotic translation initiation factor 1)
- INTS6 (integrator complex subunit 6)
- KRT19 (keratin 19)
- PPDPF (pancreatic progenitor cell differentiation and proliferation factor)
- TPT1 (tumor protein, translationally-controlled 1)
- FNDC3A (fibronectin type III domain containing 3A)
- SMIM14 (small integral membrane protein 14)
- CLTC (clathrin heavy chain)
- GRB7 (growth factor receptor bound protein 7)
- RPS8 (ribosomal protein S8)
- LMAN1 (lectin, mannose binding 1)
- RPLP1 (ribosomal protein lateral stalk subunit P1)
- HDLBP (high density lipoprotein binding protein)
- SERPINB3 (serpin family B member 3)
- S100A9 (S100 calcium binding protein A9)
- TMEM123 (transmembrane protein 123)
- RPLP0 (ribosomal protein lateral stalk subunit P0)
- SDC4 (syndecan 4)
- RPS3 (ribosomal protein S3)
- MYL12B (myosin light chain 12B)
- S100A14 (S100 calcium binding protein A14)
- MBD4 (methyl-CpG binding domain 4, DNA glycosylase)
- RPL12 (ribosomal protein L12)
- DYNLRB1 (dynein light chain roadblock-type 1)
- MLLT6 (MLLT6, PHD finger containing)
- RAB2A (RAB2A, member RAS oncogene family)
- GDPD1 (glycerophosphodiester phosphodiesterase domain containing 1)
- RARRES1 (retinoic acid receptor responder 1)
- ASPH (aspartate beta-hydroxylase)
- IER3 (immediate early response 3)
- ST3GAL1 (ST3 beta-galactoside alpha-2,3-sialyltransferase 1)
- B2M (beta-2-microglobulin)
- RPS6 (ribosomal protein S6)
- GNAS (GNAS complex locus)
- RPL8 (ribosomal protein L8)
- SERPINB4 (serpin family B member 4)
- BPTF (bromodomain PHD finger transcription factor)
- ZNF217 (zinc finger protein 217)
- RPL32 (ribosomal protein L32)
- MTDH (metadherin)
- VDAC1 (voltage dependent anion channel 1)
- FTL (ferritin light chain)
- RPL34 (ribosomal protein L34)
- PFN1 (profilin 1)
- LMNA (lamin A/C)
- GOLGB1 (golgin B1)
- SERF2 (small EDRK-rich factor 2)
- ANKHD1 (ankyrin repeat and KH domain containing 1)
- NCOA6 (nuclear receptor coactivator 6)
- PFDN4 (prefoldin subunit 4)
- LDHA (lactate dehydrogenase A)
- RPS19 (ribosomal protein S19)
- PKM (pyruvate kinase M1/2)
- EIF5B (eukaryotic translation initiation factor 5B)
- MIEN1 (migration and invasion enhancer 1)
- TPI1 (triosephosphate isomerase 1)
- CADPS2 (calcium dependent secretion activator 2)
- AHNAK (AHNAK nucleoprotein)
- CXCL8 (C-X-C motif chemokine ligand 8)
- DDX5 (DEAD-box helicase 5)
- RPS16 (ribosomal protein S16)
- RAB14 (RAB14, member RAS oncogene family)
- POTEF (POTE ankyrin domain family member F)
- S100A11 (S100 calcium binding protein A11)
- HRNR (hornerin)
- RAD21 (RAD21 cohesin complex component)
- SDCBP (syndecan binding protein)
- ZFAND3 (zinc finger AN1-type containing 3)
- TC2N (tandem C2 domains, nuclear)
- RACK1 (receptor for activated C kinase 1)
- TOMM20 (translocase of outer mitochondrial membrane 20)

Gene list: Rimonabant (Hydrochloride)_BT-474
Rimonabant (Hydrochloride) perturbation in BT-474 cell line (Tahoe Therapeutics)
